CPC013 MCF7 24H-s1154-10.0
Homo sapiens, Enrichr library LINCS L1000 Chem Pert

Set type: genes differentially expressed after treatment with a drug or compound
Resource: https://clue.io/

Up-regulated or higher (42):
ACKR4, ACTL7A, ADH5, ADSL, AGK, AMACR, ANKRA2, APMAP, APOE, ARHGEF3, ARID5B, ASAP2, ATP2B1, BAZ2A, BHLHE40, DKFZP434A062, DRD1, DUSP22, FGA, FRMPD1, GYG2, HLA-DMA, HLA-DRA, HLF, IER3IP1,
ITGB4, LHFPL6, LMF2, MARS1, NFIB, NPHP4, NPM1, NR0B2, PRKCI, RASA1, SMNDC1, SPAG7, TCERG1, TMEM230, UBQLN2, VCL, ZNF821

Down-regulated or lower (25):
ARID4B, ARL1, ASPN, BMP1, BMP7, BUB1, CD320, CDKN1C, COG7, CR2, CREB3L1, DAXX, DYRK1A, FLT1, IFNA2, IGF1R, ITGB3BP, OXCT1, PAFAH1B3, PSME2, RETREG2, SACK1E, TFDP1, TIMM17B, WASHC3
